Differentially Expressed Genes In HdhQ111 Vs WT Mice GSE97101
Mus musculus, Enrichr library HDSigDB Mouse 2021

Study: GSE97101
Set type: gene signatures collected for Huntington's disease research
Resource: https://www.hdinhd.org/

Genes (90):
Abi3bp Ackr2 Adcy5 Adora2a Ankrd35 Arpp19 Arpp21 C2cd4c C4b Ccdc88b Cd4 Chrna4 Clspn Cnr1 Cntnap3 Coch Cpne9 Crocc Ddit4l Ddn Dgat2l6 Dsp Dusp18 Epop Fbxl16
Fgf3 Gabrd Gask1b Gpr6 Gpx6 Gsg1l Hipk4 Hrk Htr2c Ier5l Il2rb Inpp5j Insyn2b Kcng1 Kcnh4 Klhl14 Krt9 Lrrc10b Lrrc55 Lrrn3 Mafa Mas1 Myh7 Myh7b Myo5c
Neto2 Odf4 Olfm3 Pcdh20 Pcdhb16 Pcdhga2 Pcsk1 Pde10a Pde1b Penk Plk5 Pou6f2 Ppp4r4 Pradc1 Ptch2 Ptpn7 Rasgrp2 Rasl10a Rbp4 Rgs14 Rprm Rps6ka4 Ryr1 S100a10 Scn4b
Sec14l3 Sfmbt2 Slc4a11 Slitrk6 Stc1 Stmn2 Tmprss6 Tnnt2 Traip Vwa7 Wnt4 Wnt8b Wt1 Zbtb18 Zfpm1
